Organism: Homo sapiens
Source: Harmonizome dataset CMAP Signatures of Differentially Expressed Genes for Small Molecules
Set type: small molecule perturbation
Association: gene-small molecule associations by differential expression of gene following small molecule perturbation
Measurement: gene expression by microarray

Increased expression (99):
- AGR2 (anterior gradient 2, protein disulphide isomerase family member)
- APOOL (apolipoprotein O like)
- ARHGAP5 (Rho GTPase activating protein 5)
- ARMCX3 (armadillo repeat containing X-linked 3)
- ARVCF (ARVCF delta catenin family member)
- ATF2 (activating transcription factor 2)
- BICRA (BRD4 interacting chromatin remodeling complex associated protein)
- C6orf47 (chromosome 6 open reading frame 47)
- CADM3 (cell adhesion molecule 3)
- CASP9 (caspase 9)
- CDKN2A (cyclin dependent kinase inhibitor 2A)
- CHN1 (chimerin 1)
- CHORDC1 (cysteine and histidine rich domain containing 1)
- CREBZF (CREB/ATF bZIP transcription factor)
- CRMP1 (collapsin response mediator protein 1)
- CRYBG2 (crystallin beta-gamma domain containing 2)
- CSRP2 (cysteine and glycine rich protein 2)
- DDIT4 (DNA damage inducible transcript 4)
- DIO2 (iodothyronine deiodinase 2)
- DNAJA1 (DnaJ heat shock protein family (Hsp40) member A1)
- DNAJB1 (DnaJ heat shock protein family (Hsp40) member B1)
- DNAJC3 (DnaJ heat shock protein family (Hsp40) member C3)
- DYRK2 (dual specificity tyrosine phosphorylation regulated kinase 2)
- EDEM2 (ER degradation enhancing alpha-mannosidase like protein 2)
- ENTPD7 (ectonucleoside triphosphate diphosphohydrolase 7)
- EPS8L1 (EPS8 signaling adaptor L1)
- FGFR2 (fibroblast growth factor receptor 2)
- FNDC3B (fibronectin type III domain containing 3B)
- FXR2 (FMR1 autosomal homolog 2)
- GLRX (glutaredoxin)
- GPATCH1 (G-patch domain containing 1)
- GRIP2 (glutamate receptor interacting protein 2)
- HERPUD1 (homocysteine inducible ER protein with ubiquitin like domain 1)
- HIVEP3 (HIVEP zinc finger 3)
- HLA-G (major histocompatibility complex, class I, G)
- HSD17B7 (hydroxysteroid 17-beta dehydrogenase 7)
- HSP90AA1 (heat shock protein 90 alpha family class A member 1)
- HSP90B1 (heat shock protein 90 beta family member 1)
- HSPA1A (heat shock protein family A (Hsp70) member 1A)
- HSPA4L (heat shock protein family A (Hsp70) member 4 like)
- HSPA5 (heat shock protein family A (Hsp70) member 5)
- HSPA6 (heat shock protein family A (Hsp70) member 6)
- HSPH1 (heat shock protein family H (Hsp110) member 1)
- HYOU1 (hypoxia up-regulated 1)
- IDH3G (isocitrate dehydrogenase (NAD(+)) 3 non-catalytic subunit gamma)
- IDUA (alpha-L-iduronidase)
- IL1RAPL2 (interleukin 1 receptor accessory protein like 2)
- KIF18A (kinesin family member 18A)
- LRIF1 (ligand dependent nuclear receptor interacting factor 1)
- LRRC61 (leucine rich repeat containing 61)
- MAP4 (microtubule associated protein 4)
- MBNL2 (muscleblind like splicing regulator 2)
- MBOAT7 (membrane bound acylglycerophosphatidylinositol O-acyltransferase MBOAT7)
- MIR22HG (MIR22 host gene)
- MVK (mevalonate kinase)
- NCR2 (natural cytotoxicity triggering receptor 2)
- NFKBIB (NFKB inhibitor beta)
- NR3C1 (nuclear receptor subfamily 3 group C member 1)
- NUCB2 (nucleobindin 2)
- OBSL1 (obscurin like cytoskeletal adaptor 1)
- OVGP1 (oviductal glycoprotein 1)
- P4HA2 (prolyl 4-hydroxylase subunit alpha 2)
- PADI1 (peptidyl arginine deiminase 1)
- PAN2 (poly(A) specific ribonuclease subunit PAN2)
- PDIA4 (protein disulfide isomerase family A member 4)
- PDK3 (pyruvate dehydrogenase kinase 3)
- PHKG1 (phosphorylase kinase catalytic subunit gamma 1)
- PITPNM1 (phosphatidylinositol transfer protein membrane associated 1)
- PJA2 (praja ring finger ubiquitin ligase 2)
- PPARD (peroxisome proliferator activated receptor delta)
- PPM1B (protein phosphatase, Mg2+/Mn2+ dependent 1B)
- RAB3GAP1 (RAB3 GTPase activating protein catalytic subunit 1)
- RABGGTB (Rab geranylgeranyltransferase subunit beta)
- RAPGEF2 (Rap guanine nucleotide exchange factor 2)
- RCAN1 (regulator of calcineurin 1)
- RGS2 (regulator of G protein signaling 2)
- RPS2 (ribosomal protein S2)
- SDF2L1 (stromal cell derived factor 2 like 1)
- SEC24A (SEC24 homolog A, COPII component)
- SEC24D (SEC24 homolog D, COPII component)
- SEL1L (SEL1L adaptor subunit of SYVN1 ubiquitin ligase)
- SERP1 (stress associated endoplasmic reticulum protein 1)
- SERPINH1 (serpin family H member 1)
- SH3BGR (SH3 domain binding glutamate rich protein)
- SHC1 (SHC adaptor protein 1)
- SIL1 (SIL1 nucleotide exchange factor)
- SLC7A11 (solute carrier family 7 member 11)
- TES (testin LIM domain protein)
- TFAP4 (transcription factor AP-4)
- TH (tyrosine hydroxylase)
- TMED5 (transmembrane p24 trafficking protein 5)
- TMED7 (transmembrane p24 trafficking protein 7)
- TSPYL2 (TSPY like 2)
- TULP3 (TUB like protein 3)
- WDR18 (WD repeat domain 18)
- WHR1 (winged helix repair factor 1)
- WIPI1 (WD repeat domain, phosphoinositide interacting 1)
- ZNF165 (zinc finger protein 165)
- ZNHIT2 (zinc finger HIT-type containing 2)

Decreased expression (98):
- BYSL (bystin like)
- ALKBH4 (alkB homolog 4, lysine demethylase)
- EPB41L5 (erythrocyte membrane protein band 4.1 like 5)
- C2CD5 (C2 calcium dependent domain containing 5)
- ACKR3 (atypical chemokine receptor 3)
- CTNNBIP1 (catenin beta interacting protein 1)
- MYC (MYC proto-oncogene, bHLH transcription factor)
- CLSTN2 (calsyntenin 2)
- IER2 (immediate early response 2)
- DUSP22 (dual specificity phosphatase 22)
- P2RY2 (purinergic receptor P2Y2)
- VIM (vimentin)
- ZNF394 (zinc finger protein 394)
- VWA1 (von Willebrand factor A domain containing 1)
- PIN1 (peptidylprolyl cis/trans isomerase, NIMA-interacting 1)
- SLC6A4 (solute carrier family 6 member 4)
- PWP2 (PWP2 small subunit processome component)
- GABRQ (gamma-aminobutyric acid type A receptor subunit theta)
- ZKSCAN3 (zinc finger with KRAB and SCAN domains 3)
- CA11 (carbonic anhydrase 11 (inactive))
- ARHGEF28 (Rho guanine nucleotide exchange factor 28)
- THBS4 (thrombospondin 4)
- WDR13 (WD repeat domain 13)
- EPN3 (epsin 3)
- HELLS (helicase, lymphoid specific)
- AEN (apoptosis enhancing nuclease)
- CAMKV (CaM kinase like vesicle associated)
- NIPAL2 (NIPA like domain containing 2)
- TRAPPC12 (trafficking protein particle complex subunit 12)
- ZFP36 (ZFP36 zinc finger CCCH-type)
- ELP3 (elongator acetyltransferase complex subunit 3)
- TGFBRAP1 (transforming growth factor beta receptor associated protein 1)
- MST1R (macrophage stimulating 1 receptor)
- GATC (glutamyl-tRNA amidotransferase subunit C)
- KLHL3 (kelch like family member 3)
- AOPEP (aminopeptidase O (putative))
- TAOK1 (TAO kinase 1)
- GMIP (GEM interacting protein)
- CSTF3 (cleavage stimulation factor subunit 3)
- UBE2G2 (ubiquitin conjugating enzyme E2 G2)
- PPRC1 (PPARG related coactivator 1)
- PDZD7 (PDZ domain containing 7)
- FUZ (fuzzy planar cell polarity protein)
- TCN1 (transcobalamin 1)
- KLF15 (KLF transcription factor 15)
- CALHM2 (calcium homeostasis modulator family member 2)
- ILK (integrin linked kinase)
- GALNT14 (polypeptide N-acetylgalactosaminyltransferase 14)
- TGM3 (transglutaminase 3)
- MLYCD (malonyl-CoA decarboxylase)
- RAP1GAP2 (RAP1 GTPase activating protein 2)
- ARMC7 (armadillo repeat containing 7)
- COBL (cordon-bleu WH2 repeat protein)
- H4C11 (H4 clustered histone 11)
- ARHGEF5 (Rho guanine nucleotide exchange factor 5)
- PIGZ (phosphatidylinositol glycan anchor biosynthesis class Z (Gwada blood group))
- PMEPA1 (prostate transmembrane protein, androgen induced 1)
- RAD54L (RAD54 like)
- PRKCD (protein kinase C delta)
- MTERF3 (mitochondrial transcription termination factor 3)
- POMT1 (protein O-mannosyltransferase 1)
- MNX1 (motor neuron and pancreas homeobox 1)
- P2RX5 (purinergic receptor P2X 5)
- SCUBE2 (signal peptide, CUB domain and EGF like domain containing 2)
- NFKBIA (NFKB inhibitor alpha)
- KLF7 (KLF transcription factor 7)
- LMO3 (LIM domain only 3)
- RBM14 (RNA binding motif protein 14)
- TSNAXIP1 (translin associated factor X interacting protein 1)
- UBE2NL (ubiquitin conjugating enzyme E2 N like (gene/pseudogene))
- RASGRP1 (RAS guanyl releasing protein 1)
- KLK8 (kallikrein related peptidase 8)
- CTPS1 (CTP synthase 1)
- NAA80 (N-alpha-acetyltransferase 80, NatH catalytic subunit)
- RRS1 (regulator of ribosome synthesis 1)
- SYTL2 (synaptotagmin like 2)
- TRIM21 (tripartite motif containing 21)
- APEX2 (apurinic/apyrimidinic endodeoxyribonuclease 2)
- CFAP74 (cilia and flagella associated protein 74)
- MINDY1 (MINDY lysine 48 deubiquitinase 1)
- ID1 (inhibitor of DNA binding 1)
- TLN2 (talin 2)
- FSTL3 (follistatin like 3)
- CIC (capicua transcriptional repressor)
- P3H4 (prolyl 3-hydroxylase family member 4 (inactive))
- RPS6KA1 (ribosomal protein S6 kinase A1)
- RGS19 (regulator of G protein signaling 19)
- LENEP (lens epithelial protein)
- PDHA2 (pyruvate dehydrogenase E1 subunit alpha 2)
- FHOD1 (formin homology 2 domain containing 1)
- ESRP2 (epithelial splicing regulatory protein 2)
- ITPKB (inositol-trisphosphate 3-kinase B)
- EXOC3 (exocyst complex component 3)
- PIK3C2B (phosphatidylinositol-4-phosphate 3-kinase catalytic subunit type 2 beta)
- LHX6 (LIM homeobox 6)
- TUT7 (terminal uridylyl transferase 7)
- KLF10 (KLF transcription factor 10)
- SCO2 (synthesis of cytochrome C oxidase 2)

Set: geldanamycin-611
